# CPC012 A375 6H-BRD-K82971429-10.0

Organism: Homo sapiens
Source: Enrichr library LINCS L1000 Chem Pert
Set type: genes differentially expressed after treatment with a drug or compound
Resource: https://clue.io/

Up-regulated or higher (10):
PTK2B, COLGALT2, BNC2, DSP, TMED10, PATJ, MNAT1, NOSIP, ADH5, ACTL7A

Down-regulated or lower (3):
- BTBD7 (BTB domain containing 7)
- ADAMTS7 (ADAM metallopeptidase with thrombospondin type 1 motif 7)
- STAMBP (STAM binding protein)
